Organism: Homo sapiens
Source: CM4AI KOLF21J CRISPRi Gene Perturbation Atlas, Harmonizome

Up-regulated genes (424):
NKD2, MYLK3, PCARE, MROH5, SPDYE2B, PRSS27, CCL24, DAPP1, LMCD1, SLC6A3, TNPO2, EPX, FGF12, ZNF37A, DYNC2I2, UGT1A8, NPAP1, TFPI, FOXJ1, CNGA4, VXN, RPL41, ARHGAP12, PANX1, PINLYP,
PYGO1, STAB1, ISL1, DPPA2, TBC1D32, TAMALIN, CIMAP1D, ELF4, RAD21L1, TMPRSS11F, OCM, PACRG, TUBA3D, SUN1, TGFBR2, IMP4, COL1A1, ABCC2, CHRNB4, CXCR5, BHLHE41, TMEM121, STAG1, GPR156, TMPRSS5,
ZNF81, TAF7, INKA1, WNT2B, CIMAP1A, TRAF6, POLR3H, MED6, ALX1, CFAP73, PRB2, SNTN, SNPH, CYGB, COX6B2, ASGR2, UBXN2A, SAP25, PKD1, MAP2, COPS7A, DIABLO, FAM186A, CANX, FOSB,
TSPAN8, AGER, PRPF3, CNBD2, MSC, POU3F4, RABGGTB, UQCC3, ERG28, KIAA0930, ALDH1B1, C6orf52, C17orf107, RGS8, CLDN14, CFAP100, SEL1L2, IRAG2, SLC9A2, HECW2, ABCF3, H2AC8, ARHGEF1, PRDM6, AZU1,
LURAP1L, AKAP1, IGF1, TSGA10, RPS19, SH3TC2, ZNF99, ETNPPL, KIAA1671, PASD1, TMOD4, SMOC1, SWI5, RNF180, NGEF, TSPAN1, TBC1D9, CSF1R, BTNL2, LOXL2, TMED10, LIPH, LEMD1, POM121L2, TBC1D21,
FAM234B, ST3GAL4, COPZ2, LRRC53, NME5, UBE2Q1, KIF12, NPFFR1, PEDS1, ST6GAL1, TMIE, DLGAP3, SERPINE3, MATN4, GSDME, RAB3GAP1, UFSP1, KRABD1, RAD51AP2, POU5F2, SERPINA6, FOLR1, C19orf67, MADD, DDIAS,
COL11A2, OST4, PCDHA6, LAMA1, IQCN, CEND1, F2RL2, B3GNT4, ARRB1, SLC22A25, H3C14, SYTL5, LEPROTL1, CENATAC, MRPL44, IL21R, YWHAH, EPPIN, TJAP1, CARD9, MEP1A, MYL3, GJA10, USP50, PCDHB13,
SLC45A2, FUT6, WFDC6, MGAM, TMPRSS6, TGFBR3L, PRDM7, APOH, OR9H1, ZC2HC1B, CYP3A5, PPP2CB, TTBK1, KHDC3L, MTFR2, NEB, TMEM276, MYO1B, PHYHIPL, TIGD7, CD27, SPATA46, CCR9, TNNI1, MEIS1,
NOD2, NIBAN3, AAK1, SGCD, FZD9, ANKRD18A, ANKRD30B, DNAJC5G, RFPL2, HHLA1, PSPN, ZNF471, TAS2R42, SUSD3, ODAD1, SPATA9, INSYN1, OSBPL6, GPR4, SLC2A9, PLGLB2, SLA2, POP7, C20orf144, APBB1,
APOL3, SAXO3, APOLTP, DSC1, CHL1, C1orf105, PON1, OIT3, EPOP, PAX5, FBXO15, MYRIP, NAT16, ASH1L, PCP4L1, PHOSPHO1, THEMIS, TMIGD3, ATMIN, NIPAL4, GALR2, SLC51B, CCSER2, RABL6, CXorf58,
ARHGEF2, SYCP2, CPO, WNT2, AGO3, WDR77, PIK3R6, TEDC2, TEKT2, PRPH2, CYP3A43, LMOD2, POU4F1, TRIM62, NUCLEOLIN, TEX29, SYT16, DDN, ZNF343, TMEM100, KCNF1, PATE1, RPS20, LILRB3, HLF,
MADCAM1, GTF3C6, ALKBH1, AMIGO2, CCR4, FOXR1, CFAP161, BLOC1S1, SEMA6A, OR2A14, CPOX, GDAP1L1, MPP1, TM6SF1, DPRX, CTSL, PKD2L1, CCDC177, GDA, AKR1C1, COL20A1, B3GNT2, F7, CACNA1B, TTC16,
CLEC4G, ERLIN1, IZUMO1, PRPF6, CECR2, ZBTB42, SUPT20HL1, SCAND1, ZC3H11C, PI15, RBM15, GET4, TIMD4, HBB, CYB561, IKBKE, PSD2, C2orf15, CCDC85C, DUSP23, C2orf76, BCL2L15, TG, CSDC2, NOTCH2NLA,
SLC5A7, C1orf185, BTBD19, SLC17A8, ALDOB, SH3BGRL3, TAF1D, CD177, TIMM17A, LDHAL6A, STMN4, AAR2, FRG2C, HSPG2, CRH, SPEGNB, KCND3, CLCF1, CRNKL1, UTS2B, LTF, TUBB1, MYRF, EMILIN3, FDXACB1,
TGM4, RRM2, SHANK2, TRPM6, GRHL3, TDRP, CLEC2A, MUTYH, NPIPB8, CLRN1, C19orf53, APOBEC4, MID1, GPR179, TNFRSF17, NMBR, GUCY2F, DLX4, PDGFRA, S100A2, NOXO1, SLC26A4, PP2D1, ADPGK, NRCAM,
MRPL53, SLFNL1, VWA5B1, ESRRB, CYP1B1, TMEM213, DEPTOR, METTL17, ZNF703, CCDC178, FRAT1, F5, MS4A4E, CCND1, PCDHB10, NAT1, PRSS55, ZFR2, LRRC32, DYNC2H1, SNAP47, PLA1A, CLDN2, RSPH6A, MBLAC1,
SORCS2, F13B, LRRC61, PABIR2, SLC9C2, SPON2, MAPK8IP2, SYT15, XKR4, CSTF3, LY9, OR56A4, CIC, METTL22, TLR7, CYP2C19, GADL1, AOAH, LGALS9, KLF1, TRIM72, TIPE1, AOC2, ALS2CL

Silenced gene: ZC3H13
